# DD-16-GL76_1uM

Organism: Homo sapiens
Source: Harmonizome dataset NIBR DRUG-seq U2OS MoA Box Gene Expression Profiles
Set type: drug perturbation
Association: gene-drug perturbation associations by differential expression of gene following drug perturbation
Measurement: gene expression by RNA-seq

Dose=1uM, Memantine, NMDA Antagonists targeting GRIN2A, GRIN2B (Novartis, 4054)

Increased expression (19):
APRT, PHPT1, RPS15, SCAND1, SSR4, LOC112694756, COX5B, GAPDH, RBM38, RPL18, BLVRB, COX6B1, KRT17, NDUFA3, RPL38, HSPB1, UCK2, PPP4C, FIBP

Decreased expression (5):
- POLR2B (RNA polymerase II subunit B)
- GLRX5 (glutaredoxin 5)
- ARL6IP1 (ARL6 interacting reticulophagy regulator 1)
- CCNG1 (cyclin G1)
- AFF4 (ALF transcription elongation factor 4)

Link: https://pubchem.ncbi.nlm.nih.gov/compound/4054
